# N-acetyl-L-aspartic acid-1329

Organism: Homo sapiens
Source: Harmonizome dataset CMAP Signatures of Differentially Expressed Genes for Small Molecules
Set type: small molecule perturbation
Association: gene-small molecule associations by differential expression of gene following small molecule perturbation
Measurement: gene expression by microarray

Increased expression (100):
NDST1, HRH1, ZBTB22, GALE, ARFRP1, SURF1, NECTIN2, IDI2-AS1, CD52, ROCK2, ZNF277, DMAC2L, PIK3R5, ZNF76, LPAR1, PDCD2, RUNX1, ELOB, APLP2, NUMB, STAT1, CDK13, FMO5, SEMA3F, SRR,
GM2A, MRC2, CYP3A4, VEGFA, PCGF2, USP5, DDR1-DT, DLGAP4, PLCD1, RANGAP1, SWAP70, ACADS, LAIR2, TSC22D3, GARRE1, NUP160, ALPK1, UBE3A, SBF1, RPL10, DMTF1, FUZ, WFDC2, INPP4A, SLC12A9,
FAM3A, LOC390998, MIIP, GNG7, ERCC4, EDC3, ENG, STAM2, PPP1R13B, TMOD3, TCP11L1, PLK4, INO80D, C11orf68, SRRT, DEF8, NF1, RRP12, ITGB1BP1, OSBPL2, SLC30A5, MAP3K14, ZNF286A, EMILIN2, PLCB3,
SLC4A7, TRAIP, AMDHD2, PTK2B, LRP3, MAGEH1, DDX31, ACAD10, MID2, SMC1A, PLD2, UBE2D4, KPNA4, GTF2I, SNAPC5, CES3, VAV2, PPP1R15A, CACTIN, SULT1A2, GRK2, SPATA2, ST3GAL4, TAB1, PPFIA4

Decreased expression (97):
A1CF ACP3 ACTR3B ACVR2B ADA2 ADAMTS1 ADGRE2 ANTKMT APOBR ARHGEF1 ARMCX5 ASB6 BCL2L2 BCL7B BLVRB BTBD18 CARM1 CD3D CEP97 CHMP1A CHST10 CRNKL1 CTSD DEAF1 DGAT1
DUSP4 ELP6 EPHB6 ERCC2 ERCC5 EXOC2 FAM184A FBXL15 FOSL1 GBF1 GEMIN8 GMEB1 GPR63 GTF2IRD1 H2AC25 HGS INF2 KLHDC4 KPTN LHFPL6 LIMD2 LINC00597 LRRK1 LY75 MANSC1
MAP3K20 MBTD1 MFHAS1 MINDY1 MRPL34 MTRF1 NHERF1 NPFFR1 NR1H3 P2RX5 PCMTD2 PSMC4 PTDSS2 PUS7L REEP4 REXO4 RHOBTB1 RNF122 RPAP1 RPL23AP32 RSRC1 SETMAR SGTA SIDT1 SIPA1
SLC25A22 SLC36A1 SLC39A7 SNHG20 SPINT1 STK16 STX17 TAF15 TCTA TIMM17B TKFC TRAF6 TTC4 WNT10B ZBED1 ZC3H12A ZDHHC18 ZDHHC24 ZNF551 ZNF629 ZNF721 ZNF813
